Organism: Homo sapiens
Source: Harmonizome dataset CMAP Signatures of Differentially Expressed Genes for Small Molecules
Set type: small molecule perturbation
Association: gene-small molecule associations by differential expression of gene following small molecule perturbation
Measurement: gene expression by microarray

Increased expression (98):
- ABAT (4-aminobutyrate aminotransferase)
- ABCA1 (ATP binding cassette subfamily A member 1)
- ADD3 (adducin 3)
- APOLD1 (apolipoprotein L domain containing 1)
- AREG (amphiregulin)
- ARHGEF3 (Rho guanine nucleotide exchange factor 3)
- ARHGEF9 (Cdc42 guanine nucleotide exchange factor 9)
- ARL4C (ARF like GTPase 4C)
- ATOSB (atos homolog B)
- AURKA (aurora kinase A)
- AXL (AXL receptor tyrosine kinase)
- BBS4 (Bardet-Biedl syndrome 4)
- BCL3 (BCL3 transcription coactivator)
- CAMSAP2 (calmodulin regulated spectrin associated protein family member 2)
- CCL20 (C-C motif chemokine ligand 20)
- CCL22 (C-C motif chemokine ligand 22)
- CCNG2 (cyclin G2)
- CD38 (CD38 molecule)
- CD55 (CD55 molecule (Cromer blood group))
- CD86 (CD86 molecule)
- CDC25C (cell division cycle 25C)
- CDHR2 (cadherin related family member 2)
- CDK19 (cyclin dependent kinase 19)
- CDKN1A (cyclin dependent kinase inhibitor 1A)
- CFLAR (CASP8 and FADD like apoptosis regulator)
- CHN2 (chimerin 2)
- CREM (cAMP responsive element modulator)
- DENND5B (DENN domain containing 5B)
- DNAH17 (dynein axonemal heavy chain 17)
- DNAJC1 (DnaJ heat shock protein family (Hsp40) member C1)
- DOCK10 (dedicator of cytokinesis 10)
- DOCK4 (dedicator of cytokinesis 4)
- DUSP4 (dual specificity phosphatase 4)
- EMP1 (epithelial membrane protein 1)
- FAM13A (family with sequence similarity 13 member A)
- FCGR2C (Fc gamma receptor IIc (gene/pseudogene))
- FLRT2 (fibronectin leucine rich transmembrane protein 2)
- FOXO1 (forkhead box O1)
- FTH1 (ferritin heavy chain 1)
- FTH1P5 (ferritin heavy chain 1 pseudogene 5)
- GABARAPL1 (GABA type A receptor associated protein like 1)
- GAS7 (growth arrest specific 7)
- GBP2 (guanylate binding protein 2)
- GNG11 (G protein subunit gamma 11)
- GNG7 (G protein subunit gamma 7)
- GNLY (granulysin)
- GPR183 (G protein-coupled receptor 183)
- H2AC6 (H2A clustered histone 6)
- H2BC5 (H2B clustered histone 5)
- H2BC9 (H2B clustered histone 9)
- HLA-DRA (major histocompatibility complex, class II, DR alpha)
- HMGB3 (high mobility group box 3)
- HPSE (heparanase)
- IL10RA (interleukin 10 receptor subunit alpha)
- ISG20 (interferon stimulated exonuclease gene 20)
- KCNQ1 (potassium voltage-gated channel subfamily Q member 1)
- KIF1C (kinesin family member 1C)
- KYNU (kynureninase)
- LPAR6 (lysophosphatidic acid receptor 6)
- MANBA (mannosidase beta)
- MICOS10P1 (MICOS10 pseudogene 1)
- MX2 (MX dynamin like GTPase 2)
- NFAT5 (nuclear factor of activated T cells 5)
- NOD2 (nucleotide binding oligomerization domain containing 2)
- OLR1 (oxidized low density lipoprotein receptor 1)
- PBXIP1 (PBX homeobox interacting protein 1)
- PDE4B (phosphodiesterase 4B)
- PDLIM2 (PDZ and LIM domain 2)
- PECAM1 (platelet and endothelial cell adhesion molecule 1)
- PLA2G7 (phospholipase A2 group VII)
- PLCB1 (phospholipase C beta 1)
- PLSCR1 (phospholipid scramblase 1)
- PPP1R16B (protein phosphatase 1 regulatory subunit 16B)
- PRDM1 (PR/SET domain 1)
- RASAL1 (RAS protein activator like 1)
- RGS1 (regulator of G protein signaling 1)
- RGS2 (regulator of G protein signaling 2)
- SAT1 (spermidine/spermine N1-acetyltransferase 1)
- SDC2 (syndecan 2)
- SEL1L3 (SEL1L family member 3)
- SERPINB1 (serpin family B member 1)
- SH3TC1 (SH3 domain and tetratricopeptide repeats 1)
- SLA (Src like adaptor)
- SMOX (spermine oxidase)
- SPOCK1 (SPARC (osteonectin), cwcv and kazal like domains proteoglycan 1)
- SPTAN1 (spectrin alpha, non-erythrocytic 1)
- SS18 (SS18 subunit of BAF chromatin remodeling complex)
- ST3GAL5 (ST3 beta-galactoside alpha-2,3-sialyltransferase 5)
- TGM5 (transglutaminase 5)
- THBS1 (thrombospondin 1)
- THEMIS2 (thymocyte selection associated family member 2)
- TIMP1 (TIMP metallopeptidase inhibitor 1)
- TRAF3IP2 (TRAF3 interacting protein 2)
- TREM1 (triggering receptor expressed on myeloid cells 1)
- ULK1 (unc-51 like autophagy activating kinase 1)
- VWA5A (von Willebrand factor A domain containing 5A)
- WIPI1 (WD repeat domain, phosphoinositide interacting 1)
- YPEL5 (yippee like 5)

Decreased expression (100):
TERT, MYC, WDR3, IRF8, KCNA3, EIF2B3, RLIG1, CTPS1, ZNF747, KBTBD11, GPD1L, MED22, LRRK1, TMEM158, ITGAL, NOC3L, WDR12, NCS1, DDX21, NDUFAF4, PSAT1, FKBP4, XBP1, NOC4L, NAT10,
CHST10, RRP9, DDX10, PUS1, COQ8A, SLC27A5, PRTN3, HSPA4L, ERN2, NIP7, PWP2, SIAH2, POLH, CTSG, FLT3, SUPV3L1, SLC43A1, RUVBL1, SMYD5, PUM3, TTLL12, NOLC1, PIM2, PCOLCE2, YRDC,
TIMM13, RSAD1, STUB1, EXOSC5, POLR3K, FAAP100, ZNF37BP, IFRD2, PA2G4, SLC39A4, LGR4, DDX31, ADGRA3, SLC17A9, SLC2A9, IDI1, TFB2M, SEMA3G, RPP40, SQLE, PTRH2, NR1D2, ZDHHC14, RPIA, WDR43,
DEPTOR, TAF1A, WT1, CCNA1, RNH1, SLC29A2, NOL6, SLC39A14, DNAJA3, PFAS, QTRT1, PUS7, ISOC2, CCDC86, MRTO4, URB2, MAK16, BAHCC1, PPAN, EIF4EBP1, PRDM13, DDN, ATAD3A, TAF4B, ADRB2

Set: pergolide-2403
